Panobinostat_SNU-1
Homo sapiens, Harmonizome dataset Tahoe Therapeutics Tahoe 100M Perturbation Atlas

Panobinostat perturbation in SNU-1 cell line (Tahoe Therapeutics)

Set type: drug perturbation
Association: gene-drug perturbation associations by differential expression of gene following drug perturbation
Measurement: gene expression by RNA-seq

Increased expression (100):
TMSB4X PDE4D CAMTA1 ADAM10 ITGB1 KDM3A RPL3 UBR5 NAMPT EEF1A1 HSPA8 TXNRD1 NCKAP1 FLNB H1-4 CACNB4 LCORL SPTAN1 ZFAND3 RPS2 XPO1 BIRC6 PICALM EEF2 PPP2R2A
ANXA1 ZNF217 TOP2B BTAF1 ZNF608 PRPF38B NUP58 CDC73 DYRK1A ZMYM2 VPS13A SLMAP AUTS2 WAC AFDN APP ZNF292 TPD52 QKI NBAS RAD21 FXR1 UBA6 NPM1 PHF3
SETD5 CENPF TBL1XR1 PPP2R5E KMT2C NONO AHNAK SPTBN1 CLTC HNRNPA3 PLEKHB2 MYH9 HNRNPU PPP1R15A RAB6A PEAK1 EPB41L2 AHR EHBP1L1 FAR1 ARL15 ANKRD36 ALDH1A2 SPAG9 OGA
MACF1 TPR LMCD1 CRY1 GNPDA1 MKI67 RPS18 CHD1 EGLN1 PGK1 KDM6A RYBP BNIP3 EVI5 CUL3 CORO1C MACROD2 EMSY USP9X APLP2 RAD23B TANC2 SFTPA2 CCNY HOOK2

Decreased expression (100):
GAPDH RBMS3 B3GALT1 RPL35A FOXP1 PTMA SCD IMMP2L RPS6 CPED1 PDE4B RPS8 RPLP1 ACTG1 RPS19 HSP90AA1 DLG1 EGFR PKM VCL TPT1 INPP4B NFAT5 RPS23 RPLP0
PFN1 CITED2 MTHFD1L POTEF RPL31 RPL12 S100A6 TMSB10 HSPB1 EIF1 TNFRSF11B S100A9 RPL23 RPL13A RPS13 RPL34 FTL RPL19 RPLP2 RPL37A RPL11 RPS25 NPAS2 NBEA RPL9
NFE2L2 PRDX2 ZMYND8 S100A4 EIF2AK2 RPL36 HMGA1 LPP DIAPH2 RPS11 BMP10 GCNT1 JMJD1C RPL32 PTPRG DUSP4 RPS29 RPL28 ARL4C BPTF EIF2S2 STAT1 RBM25 MT2A SLC7A1
SLC1A3 RPL5 RPS16 ENO2 CUX1 RPS14 RPS21 RPS24 RPL27A RPS12 RPS4X EFNA5 PNISR IFITM3 HSPD1 NUCKS1 DDX17 IARS1 RPL8 S100A10 SERPINB1 GNAS ENOX1 PRG2 RPS15
